FOXF2 OE HUVEC HUMAN GSE79306 RNASEQ UP
Homo sapiens, ChEA3 benchmark signatures

Content: genes that go up after a single transcription factor is knocked out, knocked down or overexpressed (GEO study)

Genes (311):
TP53INP1, ALDH1A1, PDLIM5, HECTD1, GNS, HSPA8, FRZB, TIMP2, AHNAK, KCTD12, TCN2, ADAM10, CFLAR, ARHGAP23, FLI1, CAPNS1, FRY, SPTBN1, ANXA2, FOXO1, TFPI, DDX17, ENTPD1, LDHA, MT-ND4,
FERMT2, SULT1B1, PKM, SHANK3, GSN, ARHGEF12, MACF1, AGRN, GTF2I, FTL, ARHGDIA, TACC1, ITGA8, VWA5A, TM4SF1, STARD4, NREP, EIF3CL, CTNND1, DPP4, CLDN11, CD9, AP2B1, ITGB4, BMPR2,
EIF4G2, SH3GLB1, INTU, SHISA3, EMP1, PLXND1, DDX21, AQP1, ALCAM, LRBA, IFITM3, ANGPT2, PABPC1, HEG1, ABCA6, LRP6, PRSS23, SLC25A3, PROCR, NRAS, PDCD6IP, ACTN4, ARL6IP1, CLDN5, CLCN3,
CAPZA2, S1PR1, DIXDC1, DOCK9, MCAM, GBP4, PTPRB, EPS8, CALCRL, IL6ST, HERC2P2, TPP1, ITGB1, MAOA, RPS23, TMTC1, PLK2, ERAP2, TGM2, PKD1P1, LRRC8A, CAV1, HAS3, CEMIP2, IPO7,
HIP1, MAN1A1, TMCC3, LRRC32, ABLIM1, PALM2AKAP2, RIPOR1, MT-CYB, SON, PLEC, LIFR, ANXA1, MBNL1, CTSC, POLR2A, VIM, RALGAPA2, FKBP5, EEF1A1, DST, SEPTIN11, JAG1, CTTN, NR2F2, PTGS1,
ST6GAL1, DHCR24, PAPSS2, HYAL2, FGD5, MKNK2, STOM, DAPK1, CALM1, ADD1, SNCA, SLC20A1, EHD2, NCOA4, PECAM1, SREBF2, CAP1, CMTM6, TIMP1, RELN, SEC61A1, CAPRIN1, LAMA5, TGFBR2, CCN2,
GYG1, GTF2IP1, MT-ND6, AP1B1, CD93, MCTP1, STAT1, WSB1, CANX, BCAT1, GNG12, MT-ND5, EPHB4, TUBA1C, COL8A1, ITM2B, LXN, SULF1, EIF4B, CPT1A, RAB11A, CD44, PRKAR1A, EEF2, MT-ATP6,
TRAM2, SLC40A1, HIPK2, FKBP1A, TEK, PTPN13, KMT2C, SMAD6, ATP5F1B, LIMCH1, NUAK1, TPT1, LTA4H, CAVIN2, IL33R, CLTC, FBN1, TM9SF3, TWSG1, FADS2, GIMAP8, ADAMTS1, DPY19L1, SH3BGRL3, F2R,
MATN2, IL33, CUL4B, EPAS1, PRKACB, RARRES1, EMCN, PCDH7, DDX6, ETS2, QSOX1, SRRM2, TBC1D4, HADHA, G3BP1, UBC, CAVIN1, KANK1, MYO5A, CAPN2, ANKRD1, RNF144B, CTSA, ADGRL2, HGSNAT,
AAK1, DNAJC10, CDC42BPA, MT-CO1, CD109, CLU, CD46, GAPDH, WARS1, ARHGAP29, FN1, TSPAN12, NDRG4, SFPQ, IL1R1, SPOCK2, NPM1, CTDSP2, BIRC6, RPS27A, MVP, DCTN5, ANKRD50, AP2M1, CPE,
SPTLC2, ADGRG6, MT2A, ENG, RPS6KA2, MMP1, PLBD2, FZD8, SPTAN1, NFIB, MYOF, STAB1, SDCBP, ECSCR, KIF5B, TNFRSF10C, EIF4A1, DSTN, SCARA3, EDIL3, PPM1F, EFEMP1, SDC1, MMRN1, RAB10,
PRCP, PIK3C2A, HUWE1, HERC2, HLA-E, ACVRL1, LARP1, ITGA2, MAP1B, VPS13A, YWHAZ, NAMPT, SRPX, ISY1-RAB43, SRGN, PCBP2, THSD4, NONO, SLC16A1, HMGCR, RPLP0, BPNT2, LEPR, GPX1, AFF1,
GJA1, ZMAT3, POSTN, CD59, SLC22A5, NOMO1, PRXL2A, MCFD2, NME2, S100A6, DDX3X
